GSE220520_5_v_0_ethanol_mouse
Mus musculus (genes given as human orthologs), Harmonizome dataset RummaGEO Drug Perturbation Signatures

wild type pair fed lps replicate liver strain c57bl/6 sex male vs fat1+/ etoh lps + rvd1 replicate liver strain c57bl/6 sex male (RummaGEO, )

Study: GSE220520
Link: https://rummageo.com/term-search?q=GSE220520
Set type: drug perturbation
Association: gene-drug perturbation associations by differential expression of gene following drug perturbation
Measurement: gene expression by RNA-seq

Decreased expression (707):
GRWD1 U2AF2 SNRNP48 ABHD5 ZNF326 MAPK1IP1L SLC39A6 CXCL9 PDGFC CAPN1 ATIC TNFSF10 TBL3 RCVRN NSUN2 UBE2K ABCF1 RUVBL2 PNISR GON4L TM4SF1 CCT7 RANGAP1 ACADL MRM3
FRMD8 DDIT3 MAEA SNRPB PSMC3 PCNA PAF1 DLGAP4 IRF9 FNDC4 STXBP3 CC2D1B LDAF1 TYW2 BTC GMPS CCT6A PDCD11 GTF2E2 HDAC2 SERBP1 ARHGEF5 DROSHA PCBP1 BOP1
HSPA2 POLR3D PRPF3 RIOX2 NOP53 SNX6 PIN1 MTOR CTTN SLC38A12 GTPBP6 KLHDC3 ARFIP2 MAGED1 TAF1 ZFYVE16 USP19 RBM19 ZC3H10 SUPT16H C11orf68 MT4 PFDN2 YJU2B TOX4
IK RPS19BP1 THAP7 PQBP1 LSM14B PRCC NOL12 WDSUB1 SLAMF1 LRWD1 IMPDH2 HEATR6 AKT1S1 PRPF38A PSMD12 MDN1 TXNDC9 FARSA ANAPC2 U2AF1 SLC12A4 DDX23 EIF4H RBM17 EDF1
ATP10A CDK7 HNRNPU UCHL3 QRSL1 EXOSC2 OTUD3 RPF1 BCL2L2 SMYD5 NMI SARS2 CCNL1 KATNA1 NSUN5 TP53BP1 OXSR1 PUF60 LAMC2 WDR12 PDLIM1 STARD3 SART1 ARLN TRIP6
TUT1 NUTF2 FCHSD1 EIF4B OLIG2 ADARB1 RPL27 UBA7 MYH9 GSK3A KMT5A TFDP1 RBM45 EEF1E1 C9orf78 KIF3A INTS11 CCDC181 SSRP1 PLCG1 NSD3 MEF2B GPS1 SUN2 SRSF9
USP4 PTCD1 VPS18 FAM220A EIF3B MUL1 CFAP298 PRMT1 MTNAP1 NOP58 ACTR1A TSR1 NOP14 IRAK1BP1 RRP1 FLII YWHAE NUP98 BRD7 EXOSC3 ANXA5 HIRIP3 DAXX C6orf47 PPM1G
DDX10 NOC2L LRP10 CNPPD1 DNAJB6 YY1 MAD2L1BP TMEM116 DNAJC8 AFG2B SNRPF NUP88 NOLC1 IFT38 WBP1L SPTLC1 EID3 SET FTSJ3 GTPBP4 TGFB1I1 AP1AR SGSM3 KPNA2 GPATCH4
ST14 VWA2 DDX1 APBB3 PSMC5 WARS1 BBS2 GRAP2 SNRPA VOPP1 RGS8 ERCC2 LTV1 KARS1 BTF3 HNRNPM HEY2 WRAP73 SP100 DNAJC2 TSC22D2 CHD1 SF3B2 DNTTIP2 UTP18
STXBP2 ATXN2L VPS26A CCL19 BACC1 RPL36AL LRRC47 BAK1 BST2 EXOSC10 C3orf52 MRPS31 RUVBL1 RPL10 LYVE1 SLC4A1AP LUC7L3 PES1 EIF2S1 AMPD2 FIP1L1 NIFK PARP9 TFE3 EMD
FXR1 PPP1R11 GGA1 STING1 FXR2 STAT1 DDX18 DHX16 PELO SLBP ARL2 CEBPZ TXNL4B SURF2 CRCP EIF1AD WDR74 ABCF2 SLU7 USP39 UVRAG SART3 PSMC1 PSMC2 IFI35
EIF2B3 PUS3 SNRNP35 EPCIP WDR46 POLR1C LSG1 CDC34 MKNK1 SPNS1 PUS1 GNS REXO4 TYR UAP1 TTC17 CSRNP1 CD2BP2 CD247 PTPN13 STK4 DDX21 BLMH APOBEC3H RRP36
MPRIP DYNC2I1 TCHP CNOT10 RCAN1 SNU13 SIRT6 ADORA2A NANOS1 CPSF1 SYF2 FOXK2 RNF20 LAS1L TCIRG1 AP1G1 MCM7 PRPF19 NOPCHAP1 ACIN1 AARS1 ANKHD1 TMED9 CPSF2 SF3B3
PACSIN3 UBL4A ECSCR NRP1 EIF4A1 BORCS6 IFIT2 HSP90AA1 HSPA4 DRAP1 NONO PFKP DNAJB2 NES TIGIT SLC4A10 IL5 NRBP1 PSMD6 DPM1 LARP7 BANF1 MRTO4 DNAJA2 ERCC1
TRMU ALYREF UBE2Z USP18 SRRT HGS EXOC7 SNX1 SF3A1 PPAT GPHA2 GDI1 BYSL STEAP1 RAMP3 RBM10 SNRNP70 DMBX1 PRMT2IP BFAR GALNT7 XDH KPNB1 WNT7B CD82
CHCHD4 NOP56 NGDN MFN1 TPR UTP11 RARS1 RAB6A CDH5 BCCIP SAMD4A YWHAG KCTD13 SACK1G CWC22 MLKL MTREX AP1M1 KHSRP PARL DNMT3A PSMD7 EIF3A EBNA1BP2 RRP12
NUDC TXLNA HNRNPAB C2CD3 TRIM41 SNW1 OGFR AKIP1 GCC1 RAB3GAP1 TLNRD1 SLC61A1 TPM4 PPP2R5D TIMM44 PSMD4 CWC27 RANBP1 BNC2 CTLA4 ZC3H15 OR10C1 POLR1E EIF2B2 ZSWIM7
RAB20 EPB41 CDH22 METTL16 KRI1 PPP2CA CC2D1A CNGA2 PDCL3 ANKRD42 ILF2 IDO1 ST3GAL1 SAFB2 STK36 GET3 WBP11 G3BP1 TTC4 IFNG SMG5 HIF1AN TRIM39 TREML2 SAP30BP
FAM107A NCAPH2 CDK11B CPLANE1 TRAPPC3 GAR1 ABRAXAS2 GGCT POLR3C NOP16 DCTN1 PSMB10 KAT5 CMTR1 APBA3 ANP32B GIGYF2 GPN1 ZCRB1 NPM1 R3HCC1 ATE1 AATF SLX9 UBXN1
PSMC4 CDH3 TAF1A GTF2F1 AGAP3 ZDHHC18 TMEM132A NSFL1C MSTO1 KTN1 IPO13 PRPF6 NCBP1 EIF4E2 UTP3 LPAR2 STRN4 DBNL SMARCE1 BAP1 PA2G4 PNN PXK GNL3 NAP1L4
RABL6 MRPS18A COMP ALKBH3 FBL NUP50 NSD2 DENR RRP9 RSL1D1 CAMSAP1 HAP1 UBA1 SUPT6H ZMAT2 LLPH NUCLEOLIN BRIX1 SHISA5 CLNK PSMD2 DPH5 CELF3 EIF4A3 BAG3
METAP2 WASHC1 MSH6 SH2B1 THOC5 CDC5L NAA35 USP6NL SLC35A4 PHF1 RIC8B ZBTB4 VTI1B KRT18 SCRIB SBDS DYNC1H1 AFG3L2 IDNK KIFBP ANP32E WNT8B NMT1 SLC10A3 ABT1
ARHGAP39 EHBP1 DDX56 NSF ENC1 TNFAIP1 BIN1 AIMP1 NAA20 NASP TRIOBP RSAD2 CEP89 FRG1 LAMTOR3 NKIRAS2 FAM168A CHLSN COG1 NUDT4 RBM42 MAX HNRNPD STX4 TMEM11
KLHL18 FUBP1 EXO5 GNL1 EIF3G GPR55 CCR7 METAP1 RBM6 PRPF38B ZFYVE27 CMTR2 UBE2S RPF2 LIN37 GDF1 PRKAR1A TCOF1 HERC6 CABP5 ZNF622 SLC20A1 INO80B BRMS1 TNN
H2AX EIF3D CSF2 ARF6 SLC3A2 PSMA5 C11orf86 ADRM1 URM1 PRMT5 PUM3 USP36 CYB561D1 PDCD1 CHMP7 RRP7A MAP3K11 ZNF324 SGIP1 DHX58 SPRING1 RABGEF1 RNF31 IFT88 RBMX2
NPM3 GON7 CCRL2 EIF2AK1 SCN3A INO80E MAP2K3 IL12RB1 C1S OAZ2 CARM1 EIF2B4 DDX24 ICMT HBEGF MYBBP1A TFIP11 DGAT1 DDX27 UTP4 GINS4 DMWD PPID CHD4 CCT3
ZNF142 LYAR SAMHD1 OCIAD1 GAPVD1 MRPL46 BMS1 RGP1 AKAP12 NABP1 DNAJC14 ARF3 RNF40 RBM8A WDR53 FBXW8 SSBP1 PTGES3 TSLIG3A SNRNP200 IGF2BP2 PSMA6 TEAD1 SNRPG FGL2
CLVS1 SYT12 PLA1A PLEKHS1 DDX54 USP47 RILPL1 CCT4 MAP4K4 MOK RNASEL CCDC97 HSH2D AKT1 APLF OTUB1 SLFNL1 SSB SUPV3L1 BAG6 ZRSR2 POLR2F C1orf35 SNRPD3 EPB41L4A
SMIM12 BUB3 RALA DHX38 TNPO3 CARS1 SPSB2
